Organism: Homo sapiens
Source: Harmonizome dataset CM4AI KOLF21J CRISPRi Gene Perturbation Atlas
Set type: gene perturbation
Association: gene-gene perturbation associations by differential expression of gene A following perturbation of gene B
Measurement: gene expression by RNA-seq

Increased expression (264):
C11orf91, MYOM3, CYP1A2, ANGPTL6, CMPK2, AOC3, CCR3, GABRR2, ADIRF, OR2AT4, GJB5, DUSP10, SLC25A45, S100A14, MICALL2, SYCP2, CPSF4L, XKR3, GBX2, TAS2R19, MDFIC2, JCHAIN, SMIM45, POPDC2, ZFP92,
KRT72, TMEM253, CLCF1, TWIST1, APLN, KIAA1755, RIMBP2, OR8A1, OR52A5, CABP4, DCST1, MAGEA2, RSPO3, DNASE1L2, PCDHB7, DGAT2L6, SIRPB2, MPP4, GJB1, SPINK14, SPINK13, ANKK1, OCSTAMP, TTLL2, MUC20,
CRH, TDRD6, UBE2U, CRYGN, DIRAS2, GABRA4, CEP295NL, MYO1H, MUC5B, AADACL3, GALR2, SSMEM1, EPCIP, GSG1L, TMPRSS7, ACSL5, CYLC1, RDH8, BDKRB2, CFC1, CIMIP2C, IMPG1, SELL, PKD2L1, ASB11,
SEPTIN12, H1-8, PPP1R2B, PHF24, UNC93A, MCHR2, ZG16, ACER1, PLN, RHCG, UGT2B4, GATA6, CLEC6A, PCDHA2, SLFN14, CD300LG, SLC22A16, P2RY2, TMEM147, CD6, NAPSA, MYO7B, VTN, RHOXF2, CLDN2,
SDR16C5, CNTN6, UTS2, ATP2B3, RASAL3, KCNT1, TFEC, LRIT3, VSX2, SNX29, SCN2B, GBA3, PRM1, GOLGA6C, LAIR2, TPSB2, SPINK9, KCNF1, HKDC1, SLC6A12, CBX8, MAB21L2, KAZALD1, CRYBB2, PMP2,
FBXO39, APOF, GABRR1, CCL27, AKR1B15, CH25H, CDC20B, AQP6, SPATA31A1, EMP1, FAM209A, PCDHGA7, LHX5, RGS4, GPR150, LAMB3, LMX1A, CXorf58, PLA2G5, SMPD3, BTG4, GOLGA8N, GPR62, SPHKAP, P2RY13,
SEC14L3, P2RX6, ANKRD20A1, KLK11, COL6A5, EPGN, ANTXRL, IL9R, ITGB3, MZB1, ICAM4, GALNT5, POTEE, CHAT, CIB4, CHRM1, TMPRSS13, SULT1C3, GPBAR1, ADAM29, ITPKA, HES7, RBBP8NL, CARNS1, PLGLB1,
SPINT4, NUTM2A, HTR4, NRGN, NEUROD2, ABHD1, OR13A1, MSN, SLC47A2, CPZ, SLC45A1, DNAJB7, DPP7, TIMM23B, SMIM36, GLYATL2, SOX30, SCNN1G, UNC5CL, RBBP8, ILRUN, CLEC2L, PTN, MRPL30, IMPG2,
ADGRV1, USP18, CCAR1, SCTR, ANKUB1, ABCD3, SPOCK1, CBFB, RNF138, ZNF668, TTC3, CDC23, PCDH8, SLC22A13, GAGE10, TTC16, DNAH1, PARP3, TMOD4, DRC3, TNS1-AS1, KCNS1, ADAD2, KRI1, REXO5,
ITPRIPL2, GPX2, ARL9, RCAN3, PTPRS, ZNF266, TBC1D13, USP2, C2orf92, TLDC2, CHCT1, ALOX15B, MAPRE1, LNX2, POGLUT3, LCMT2, SSBP2, GFAP, SDC3, LRCH3, KCMF1, THAP6, TACR1, SLCO4A1, HSD17B10,
SLC25A27, CASD1, SH3BP4, CHD6, SCN1B, SMOC2, SFXN5, PRKG2, CLEC4G, STK24, SENP5, TMEM41B, RBM3, UTP20

Decreased expression (117):
- FAM50B (family with sequence similarity 50 member B)
- IL23A (interleukin 23 subunit alpha)
- IL17C (interleukin 17C)
- TAS2R46 (taste 2 receptor member 46)
- SHBG (sex hormone binding globulin)
- PADI1 (peptidyl arginine deiminase 1)
- SAXO4 (stabilizer of axonemal microtubules 4)
- PRB3 (proline rich protein BstNI subfamily 3)
- ABCA13 (ATP binding cassette subfamily A member 13)
- ZMYND15 (zinc finger MYND-type containing 15)
- ARL5C (ARF like GTPase 5C)
- PEX12 (peroxisomal biogenesis factor 12)
- CD101 (CD101 molecule)
- SOST (sclerostin)
- WAS (WASP actin nucleation promoting factor)
- PRODH (proline dehydrogenase 1)
- TDRD1 (tudor domain containing 1)
- C19orf38 (chromosome 19 open reading frame 38)
- VSTM2A (V-set and transmembrane domain containing 2A)
- MMP21 (matrix metallopeptidase 21)
- CYP26A1 (cytochrome P450 family 26 subfamily A member 1)
- PPP1R1B (protein phosphatase 1 regulatory inhibitor subunit 1B)
- WNT3A (Wnt family member 3A)
- SPOCK2 (SPARC (osteonectin), cwcv and kazal like domains proteoglycan 2)
- MYL5 (myosin light chain 5)
- NRROS (negative regulator of reactive oxygen species)
- OXGR1 (oxoglutarate receptor 1)
- TERB1 (telomere repeat binding bouquet formation protein 1)
- C1QL3 (complement C1q like 3)
- ANGPTL8 (angiopoietin like 8)
- CFAP126 (cilia and flagella associated protein 126)
- TMEM255A (transmembrane protein 255A)
- NIM1K (NIM1 serine/threonine protein kinase)
- TRIM58 (tripartite motif containing 58)
- ITGB4 (integrin subunit beta 4)
- SELENOS (selenoprotein S)
- ANKRD44 (ankyrin repeat domain 44)
- TOMM6 (translocase of outer mitochondrial membrane 6)
- TMEM150A (transmembrane protein 150A)
- GK5 (glycerol kinase 5)
- PLCH1 (phospholipase C eta 1)
- IFIT1 (interferon induced protein with tetratricopeptide repeats 1)
- RHOXF1 (Rhox homeobox family member 1)
- ZNF830 (zinc finger protein 830)
- ARL8A (ARF like GTPase 8A)
- CCDC183 (coiled-coil domain containing 183)
- HYAL3 (hyaluronidase 3)
- YY2 (YY2 transcription factor)
- JDP2 (Jun dimerization protein 2)
- CROT (carnitine O-octanoyltransferase)
- GABARAPL2 (GABA type A receptor associated protein like 2)
- ZNF723 (zinc finger protein 723)
- H2AC25 (H2A clustered histone 25)
- ZC2HC1C (zinc finger C2HC-type containing 1C)
- KCTD8 (potassium channel tetramerization domain containing 8)
- SLC44A1 (solute carrier family 44 member 1)
- LSM14B (LSM family member 14B)
- EIF2B1 (eukaryotic translation initiation factor 2B subunit alpha)
- BOD1 (biorientation of chromosomes in cell division 1)
- SLC9B1 (solute carrier family 9 member B1)
- ELP4 (elongator acetyltransferase complex subunit 4)
- ZFC3H1 (zinc finger C3H1-type containing)
- PCDHGA8 (protocadherin gamma subfamily A, 8)
- CNN1 (calponin 1)
- DNAAF9 (dynein axonemal assembly factor 9)
- STK31 (serine/threonine kinase 31)
- SLC31A2 (solute carrier family 31 member 2)
- MLLT3 (MLLT3 super elongation complex subunit)
- UNC119B (unc-119 lipid binding chaperone B)
- SRRT (serrate, RNA effector molecule)
- MYO15A (myosin XVA)
- CHMP3 (charged multivesicular body protein 3)
- AGFG1 (ArfGAP with FG repeats 1)
- CCT7 (chaperonin containing TCP1 subunit 7)
- ECE2 (endothelin converting enzyme 2)
- ADCK5 (aarF domain containing kinase 5)
- TMC6 (transmembrane channel like 6)
- SPEF2 (sperm flagellar and cilia associated 2)
- CDK20 (cyclin dependent kinase 20)
- DNAJC28 (DnaJ heat shock protein family (Hsp40) member C28)
- C2orf80 (chromosome 2 open reading frame 80)
- ZIC2 (Zic family zinc finger 2)
- BEX4 (brain expressed X-linked 4)
- MGAT4C (MGAT4 family member C)
- FHDC1 (FH2 domain containing 1)
- EFL1 (elongation factor like GTPase 1)
- TK2 (thymidine kinase 2)
- TRERF1 (transcriptional regulating factor 1)
- ACTR3 (actin related protein 3)
- GLRX (glutaredoxin)
- PBLD (phenazine biosynthesis like protein domain containing)
- PTPN23 (protein tyrosine phosphatase non-receptor type 23)
- THOC1 (THO complex subunit 1)
- H2BC5 (H2B clustered histone 5)
- ARHGEF33 (Rho guanine nucleotide exchange factor 33)
- GPT2 (glutamic--pyruvic transaminase 2)
- TAX1BP3 (Tax1 binding protein 3)
- CENPB (centromere protein B)
- SRM (spermidine synthase)
- ITM2C (integral membrane protein 2C)
- RAB14 (RAB14, member RAS oncogene family)
- ZSWIM6 (zinc finger SWIM-type containing 6)
- RPP25L (ribonuclease P/MRP subunit p25 like)
- SLMAP (sarcolemma associated protein)
- ZNF394 (zinc finger protein 394)
- PDZD2 (PDZ domain containing 2)
- INPP4A (inositol polyphosphate-4-phosphatase type I A)
- ZNF14 (zinc finger protein 14)
- RAB43 (RAB43, member RAS oncogene family)
- CDC42EP1 (CDC42 effector protein 1)
- INTS12 (integrator complex subunit 12)
- FAM229B (family with sequence similarity 229 member B)
- OTOGL (otogelin like)
- DNPH1 (2'-deoxynucleoside 5'-phosphate N-hydrolase 1)
- MINK1 (misshapen like kinase 1)
- GSE1 (Gse1 coiled-coil protein)
- ARF4 (ARF GTPase 4)

Set: CDK2
cyclin-dependent kinase 2. This gene encodes a member of a family of serine/threonine protein kinases that participate in cell cycle regulation. The encoded protein is the catalytic subunit of the cyclin-dependent protein kinase complex, which regulates progression through the cell cycle. Activity of this protein is especially critical during the G1 to S phase transition. This protein associates with and regulated by other subunits of the complex including cyclin A or E, CDK inhibitor p21Cip1 (CDKN1A), and p27Kip1 (CDKN1B). Alternative splicing results in multiple transcript variants. [provided by RefSeq, Mar 2014] (NCBI Entrez Gene Database, 1017)
